Gene set: Impacted Underscores Importance Timed GSE119668 1
Species: Homo sapiens
Database: Enrichr library RNAseq Automatic GEO Signatures Human
Study: GSE119668
Set type: genes differentially expressed between conditions of a GEO RNA-seq study

Up-regulated or higher (250):
ABHD17A, AC245100.1, ACAP3, ACD, ADAMTSL5, ADCY7, ADGRB2, AFG2B, AHR, AHRR, AKAP17A, ALB, ALDH16A1, ANO8, ANTKMT, APBA2, AREG, ARIH2OS, ARMC5, ATG2A, BBC3, BCL9L, BRD1, C15orf62, C1QL1,
C8orf82, CBARP, CC2D1B, CCDC106, CCDC85B, CCDC9, CCND3, CCNO, CD302, CDC42EP1, CEBPB, CEBPD, CENPVL3, CHIC2, CHPF, CKMT1B, CLASRP, CLEC11A, COL3A1, COL6A1, CORO2B, CPE, CSK, CST3, CTB-50L17.10,
CXXC5, CYP11A1, CYP4F22, DAPK3, DDR1, DDX54, DDX60, DECR2, DHX58, DIPK1B, DLL1, DOHH, DPP7, DUSP2, DUSP28, ECM1, EFNB1, ELFN1, ELOF1, EMC10, EMILIN1, EMILIN2, EPDR1, ESRRB, FAM110A,
FBXL19, FBXO31, FJX1, FNDC10, FOXD1, FOXO6, FZD1, G0S2, GAGE2A, GALNT9, GAS2L1, GLTPD2, GSE1, GZMA, H1-10, HAGHL, HEXD, HGS, HIP1R, HOXB2, IER2, IER5L, IFI6, IFIT3, IGFBP7,
IRF2BP1, IRF2BPL, IRX3, ISG15, ITGA3, JMJD8, JPH3, JUNB, JUND, KCNH2, KCNK13, KIF1A, KIFC2, KISS1, KLHL21, KREMEN2, LAMB2, LAMC3, LARP6, LBX2, LEMD2, LMNA, LOXL1, LRATD1, LRCH4,
LRFN4, LRRC8E, LTBP2, MBLAC1, MCOLN2, MDGA1, MED25, MEGF6, MEGF8, MEIS3, MEIS3P2, METRNL, MEX3D, MIB2, MIGA2, MRC2, MRPL41, MSLN, MVK, MXRA8, NAGLU, NCBP2AS2, NCLN, NLRP1, NOG,
NOL3, NPIPA1, NTN3, OASL, OPLAH, PAGR1, PCDHB2, PCSK1N, PDGFRB, PDLIM4, PEX39, PIEZO1, PLEC, PLEKHG5, PMF1, POLD1, PPDPF, PPFIA3, PRR7, PRRT2, RAB43, RARA, RASA4, RBM3, RCOR2,
RHBDF1, RNF126, RNF166, RP11-439M15.1, RP11-468E2.2, RP11-761N21.2, RP5-1052I5.2, RPS2P5, RSAD2, SAC3D1, SAMD1, SBNO2, SCAND1, SCARF2, SCRIB, SDF2L1, SEMA3B, SEPTIN5, SF3A2, SH2B2, SH2D6, SIRT6, SKI, SLA, SLC19A1,
SLC22A17, SLC29A4, SLC35E2A, SLC9A3, SLX1B, SMCO4, SMIM3, SMTN, SPNS1, SRSF2, STIMATE-MUSTN1, SUMO3, SYDE1, TBC1D3L, TELO2, TLE3, TLNRD1, TMEM132C, TMEM160, TMEM184B, TMEM250, TMEM259, TNK2, TONSL, TRIL,
TRIR, TRMT61A, TUBGCP6, TYMP, UBTD1, UNC93B1, UVSSA, VASN, VASP, VGF, WASH2P, WDR45B, WNT6, YDJC, ZBTB7A, ZDHHC1, ZFP41, ZNF358, ZNF428, ZNF444, ZNF503, ZNF764, ZNF777, ZNF785, ZNHIT2

Down-regulated or lower (250):
RAD51L3-RFFL, LGI1, PSD3, KRR1, GTPBP10, ACTBL2, ECHDC1, SINHCAFP3, MORC4, POF1B, WDPCP, SBSPON, BTBD7, ZNF75A, ANKRD46, TBCK, RAB30, MRPL45, TM7SF3, ZC2HC1C, TMEM106B, IFNGR1, IL15, FGF23, POTEC,
MIA2, NELL1, SLC5A12, PCDHGA10, TMEM182, ZNF252P, RIC8B, PI15, ZNF519, DHX9, OMA1, ESD, TRPS1, FBXO15, FLRT2, PUS7L, PRRG3, DELEC1, ABCC4, HTRA4, PLEKHH2, CDCA2, PHF23, DYNC2H1, GATB,
ZNF808, HHLA2, NFATC3, ADGRL3, ATP9B, RP11-38O23.4, NDUFAF4, MCFD2, NCALD, TMEM212, GADL1, LRRC49, CNOT6L, SOX6, ESCO2, CCND2, ABCA11P, RP11-153I24.5, FAM234B, NEUROD2, FLRT3, MANEA, F8, ANGPT2, CATSPERE,
ZKSCAN5, ANKIB1, NRG1, TMEM161B, LMAN1, FAM241A, HNRNPA1P54, SP4, GPATCH2L, N4BP2L2, SLC2A12, TRAPPC3L, RNF170, CHM, RP11-403I13.4, HERC2P7, GMPR2, ZBTB41, SPECC1, MGAT4A, ODF2L, NRIP1, RP9P, CEP41, NPM1P40,
RP11-9J18.1, HEPACAM, ERC1, CCDC169, BTBD9, STK31, CARS2, PIGF, ZPR1, GLS, TMEM67, ZNF473, CEP164P1, BRWD3, BRCA1, NF1, EEF1A1P12, EEF1A1P16, ZNF845, ELOC, TFIP11, MLLT10, ORC4, TMED5, SULT1B1,
FAT1, KGD4, CNTLN, CORIN, ZNF292, PDE4D, ARMCX1, MGA, ASCC3, LDHAL6CP, CHIC1, EIF2D, CTD-2021K4.1, BROX, PEX1, FAM47E-STBD1, PDHX, ADAM32, ZNF701, DNTTIP2, PTGFR, HAUS6P3, DRD1, RCC1, SLC16A12,
CNOT4, SCAMP1, GREM1, CTSLP2, ATP10B, NEK1, ORMDL2, ATP5PD, PRRC2C, BMPR1B, CD164, SNRNP27, SSX2IP, OR7E94P, RPLP0P6, STK39, TMOD2, INO80D, KRT75, HFM1, FGGY, IBTK, MPP7, ME2, TAF1D,
FAM221A, REEP3, GPD1L, LMBRD2, NBEAP1, ANKRD18B, CYP3A5, TMEM170B, GPM6A, ABCA9, RP11-241F15.1, CD47, GRIN2B, GNG10, S100A9, NTNG1, DCUN1D4, MRPL19, GLRB, PDE7A, AC129778.2, GXYLT1, PMS1, MRPS33, AC008072.1,
ZNF354B, ZNF3, CAB39, NTRK2, AC091493.1, RIMOC1, SNX16, AC007040.11, RP11-174O3.3, AS3MT, HSDL2, SOS1, CARF, NCEH1, TEX30, SDHD, SEMA3A, HSPD1, USP48, ADAM22, ATG2B, XRCC2, SLMAP, AC074141.1, ARHGAP5,
PDE5A, CEP192, ZNF230, CSPP1, RREB1, UIMC1, PTPN13, GNRHR2, LACTB2, ULK4, SPG7, RPL21P119, HAS2, LRAT, CDC25A, CGGBP1, LY9, TP53TG3C, ANKRD36, TNFRSF19, SYT16, CNOT10, CDH12, STX7, ZMYM1
